CPC009 MCF7 24H-trichostatin a-10.0
Homo sapiens, Enrichr library LINCS L1000 Chem Pert

Set type: genes differentially expressed after treatment with a drug or compound
Resource: https://clue.io/

Up-regulated or higher (161):
ANKRA2, TIMP2, EI24, EN2, CEP68, AKR1C3, BEST2, GRK6, BAX, GRM1, GUCY1B1, CDKN2A, AGPAT4, CCNA2, ELP4, MELK, PPP6R1, FAS, MTCL1, ACOX3, CFH, COL1A1, CA5BP1, NR0B1, CPNE3,
DCUN1D4, CDK13, GP9, TAF7L, NOP14-AS1, CCDC144A, BCL7C, WSB2, GSC2, NR2F6, CRISP1, CCND2, LIG3, DSG2, AMDHD2, DDX52, ACADL, EDEM3, PTPRC, CA12, RAB3GAP2, RAD50, ADAM22, PKP3, PRPF18,
CACNA1F, ZNF586, ZXDC, DNAJC16, LHCGR, GHR, GTF2E2, CACNA1D, MPC2, ZNF816, APOOL, P4HA2, ALDH3A2, GALR2, ADSL, SNX6, AKT1, CERS4, WWC2, ZNF492, GNAI3, CMPK1, PTK2B, DHRS12, DYRK2,
NUP62, PACSIN3, TAF1A, ADCYAP1, DLGAP1, IGF2R, CD44, FAM174C, BBX, DPM2, PNP, BBIP1, HSPH1, LLPH, CHRD, EHD1, ZXDB, ITGB4, EID1, GADD45A, MIA2, HLA-F-AS1, ABCB6, PLXND1, TEDC2,
GUCY1B2, FSHB, IFT122, KRAS, CALU, GTF2H3, BHMT2, PPP1R3D, WNT7A, CPNE6, CTNNA1, COPS7B, FZR1, CDKN2D, CD58, ST3GAL6, ZWINT, FBXO24, EPHA3, ATXN2L, CCNA1, COPS8, AGPAT3, SPP1, ALDH1B1,
APOE, APBB2, ARMH3, ACAT2, ACOX1, MEIS3P1, ETV2, APIP, ZNF813, CNPPD1, VCAM1, ZWILCH, CLU, BAP1, AURKA, CAPN1, PLS1, ITGB3, PTPN12, NOTCH1, VWA7, CEP85, CSPG4, ODR4, MFF,
ENSA, B4GALT3, FRS2, AKR1C2, CLPX, ARL4C, CLASP2, ADAM23, CRH, NOX4, KRT5

Down-regulated or lower (129):
AASDHPPT, ABI2, ACTB, ACTR5, ADAMTS8, ADD3, ADGRB1, ADGRE3, ADSL, AFF1, AGER, AGK, ALDOC, AMD1, ARHGAP35, ARHGEF12, ARL6IP4, ASB8, ASMT, ATP2A3, ATP2C1, ATP5MG, ATP6V1D, ATP9A, B3GALT1,
B3GNT1, BAHD1, BLK, BMP5, BMP7, CALML3, CAMK2B, CAPZB, CASP10, CCDC93, CD207, CD244, CD3G, CD4, CD80, CES3, CGA, CHD3, CLCA1, CLIC3, CLINT1, CNOT7, COA1, COL4A3, COX7A2,
CTRL, CTSE, CYP1A1, DAXX, DBP, DDX43, DEGS1, DIPK2B, DNAJA2, DNAJC4, DSCC1, DSP, DUSP4, EBP, EFCAB14, ELK4, EYA2, FBLN2, FBXO11, FERMT2, FGFR2, FKBP1A, FRMPD1, FUBP1, GABRR2,
GAPDH, GAR1, GATA3, GGCX, GLOD4, GPR161, GRM4, GUCY1A2, HLA-DMA, HLA-DRA, HMG20B, KCND3, LAMP1, LINC01565, METTL4, MNAT1, MOG, MYL9, NOC2L, NPAS2, NPRL3, NRP1, OXA1L, OXCT1, P2RY13,
PLK1, POLD4, POLR1HASP, POP4, RAC2, RFX5, RPAP1, SHB, SLC25A46, SLF2, SMNDC1, STAT5B, TAF6, TCERG1, TMCO1, TOP2A, TRAPPC6A, UBE3C, USP14, WIPF2, ZC2HC1C, ZNF839, ZNF84, ZNF93, ZNHIT1,
ZNRF4, ZP2, ZPBP, ZRSR2
